Set: LJP005 MDAMB231 24H-dasatinib-3.33
Species: Homo sapiens
Database: Enrichr library LINCS L1000 Chem Pert
Set type: genes differentially expressed after treatment with a drug or compound
Resource: https://clue.io/

Up-regulated or higher (92):
HMGCS1 P4HA1 FOLR1 JCHAIN CCNG2 SYT1 GOLGA8B BNIP3 GATA3 MAP7 QPCT PBXIP1 TPP1 ETV1 TSC22D1 RAB31 TIPARP SCNN1A GAS1 LMBRD1 SEL1L3 SALL2 DNAJC12 TRIM16 ROBO1
AKR1C3 IGF2R PIR FOXO4 SERPINI1 SLC1A1 TSPAN13 SC5D XIST H2BC5 SCD DDIT4 ALDOC GREM1 MXI1 PDGFD TRIB2 H2AC6 DEPTOR CDKN1C KLHL24 POSTN RASSF2 PTEN DHCR24
TSC22D3 RGCC NNMT HPGD COL4A5 LAMP2 RALGDS GJA1 ORAI3 SLC2A3 SSR4 LIMCH1 GOLGA8A MSMO1 ABHD4 BNIP3L AQP3 DUSP4 HBP1 TMEM47 AKR1C1 HLA-DPA1 YPEL5 MEIS1 RGS1
C1RL BEX4 POU2AF1 SELENBP1 SOX4 C1S AKR1C2 CFB CLU TM7SF2 PIGB CXADR ICAM1 PNRC1 LDLR TMEM135 NUPR1

Down-regulated or lower (65):
- ARHGDIB (Rho GDP dissociation inhibitor beta)
- ASF1B (anti-silencing function 1B histone chaperone)
- AXL (AXL receptor tyrosine kinase)
- BIRC5 (baculoviral IAP repeat containing 5)
- CCNA2 (cyclin A2)
- CCND1 (cyclin D1)
- CCT2 (chaperonin containing TCP1 subunit 2)
- CCT6A (chaperonin containing TCP1 subunit 6A)
- CDC20 (cell division cycle 20)
- CDC42 (cell division cycle 42)
- CDCA4 (cell division cycle associated 4)
- CDK1 (cyclin dependent kinase 1)
- CENPU (centromere protein U)
- COL1A1 (collagen type I alpha 1 chain)
- CSE1L (chromosome segregation 1 like)
- CTPS1 (CTP synthase 1)
- DBF4 (DBF4-CDC7 kinase regulatory subunit)
- DKK1 (dickkopf Wnt signaling pathway inhibitor 1)
- DTL (denticleless E3 ubiquitin protein ligase adapter)
- EGFR (epidermal growth factor receptor)
- FABP5 (fatty acid binding protein 5)
- FOSL1 (FOS like 1, AP-1 transcription factor subunit)
- G0S2 (G0/G1 switch 2)
- GINS2 (GINS complex subunit 2)
- HMGB2 (high mobility group box 2)
- IL13RA2 (interleukin 13 receptor subunit alpha 2)
- ITGA6 (integrin subunit alpha 6)
- KIF18B (kinesin family member 18B)
- KPNA2 (karyopherin subunit alpha 2)
- KRT23 (keratin 23)
- LMNB2 (lamin B2)
- MAD2L1 (mitotic arrest deficient 2 like 1)
- MELK (maternal embryonic leucine zipper kinase)
- MT1H (metallothionein 1H)
- MT1X (metallothionein 1X)
- MT2A (metallothionein 2A)
- MYBL1 (MYB proto-oncogene like 1)
- NIBAN1 (niban apoptosis regulator 1)
- NUSAP1 (nucleolar and spindle associated protein 1)
- PARP2 (poly(ADP-ribose) polymerase 2)
- PHLDA1 (pleckstrin homology like domain family A member 1)
- PLA2G2A (phospholipase A2 group IIA)
- PLAC8 (placenta associated 8)
- PLK1 (polo like kinase 1)
- PNP (purine nucleoside phosphorylase)
- PRC1 (protein regulator of cytokinesis 1)
- RACGAP1 (Rac GTPase activating protein 1)
- RANBP1 (RAN binding protein 1)
- RCAN1 (regulator of calcineurin 1)
- RRM2 (ribonucleotide reductase regulatory subunit M2)
- S100A10 (S100 calcium binding protein A10)
- SCML1 (Scm polycomb group protein like 1)
- SERPINE1 (serpin family E member 1)
- SMAGP (small cell adhesion glycoprotein)
- SOX9 (SRY-box transcription factor 9)
- SPDL1 (spindle apparatus coiled-coil protein 1)
- SPHK1 (sphingosine kinase 1)
- TACC3 (transforming acidic coiled-coil containing protein 3)
- TOP2A (DNA topoisomerase II alpha)
- TPX2 (TPX2 microtubule nucleation factor)
- TRMT5 (tRNA methyltransferase 5)
- UAP1 (UDP-N-acetylglucosamine pyrophosphorylase 1)
- UBE2C (ubiquitin conjugating enzyme E2 C)
- USP13 (ubiquitin specific peptidase 13)
- ZWINT (ZW10 interacting kinetochore protein)
